Gene set: Ivabradine (hydrochloride)_CFPAC-1
Species: Homo sapiens
Database: Harmonizome dataset Tahoe Therapeutics Tahoe 100M Perturbation Atlas
Description: Ivabradine (hydrochloride) perturbation in CFPAC-1 cell line (Tahoe Therapeutics)
Set type: drug perturbation
Association: gene-drug perturbation associations by differential expression of gene following drug perturbation
Measurement: gene expression by RNA-seq

Increased expression (100):
SYNE2 AHNAK SMAD3 APP NAMPT HIF1A MYH9 MT1X CTNND1 MCL1 SEMA4B PTMA MAP4K4 FAM13A ENO1 OGA PPP1R15A ASPH BNIP3 EFNA5 CCNY MT2A EZR NPM1 AHNAK2
LAMB3 SPTBN1 DDIT4 P4HA1 HSP90AB1 FLNB ABI1 PCBP2 CD2AP EHBP1 MYL6 HNRNPU RBM39 TNIP1 GPRC5A NPEPPS PFKFB3 DST ERRFI1 PLAUR WSB1 CP GBP2 SDC4 CTNNA1
PICALM RNF149 MYOF NIBAN2 ITGA6 UGCG RCOR1 ITGB1 PARP14 TPM3 NHS B4GALT5 KIF13B RPS3 ATP2B4 EIF4A1 DSPP ANKRD11 RPL3 ATP1B1 ELF3 YTHDC1 FAM162A DIAPH1 PARD3
PRELID2 GNAI3 MEF2A SPAG9 CD47 FGD6 EIF4A2 BCL9L RNASET2 MACF1 HNF1B AXL PTPN14 STRN3 APOL1 PRRC2C YAP1 IGF1R CCNG2 AKAP13 SYNCRIP RSRC2 RPL4 TCF7L2 KDM3A

Decreased expression (100):
GAPDH, IGFBP3, HMGA1, KRT19, PDIA3, RPL35A, HSP90B1, HSP90AA1, ERO1A, HSPA5, ACTG1, TPT1, MMP7, UBC, DTNA, S100A6, RPS6, HLA-B, RAB7A, MAP1LC3B, ISG15, MAP1B, TM4SF1, RPL19, F3,
RPL34, ZSWIM6, RPLP0, EEF1G, BLZF1, IFI27, GNAS, VDAC1, DCBLD2, P4HB, GOLGB1, RPS24, MRPS6, BCAT1, RPS23, RPS25, S100A10, DSG2, SERPINB1, RPS29, CAPN2, TTC3, TJP1, HM13, ABL2,
GNB1, RPL8, SLC38A2, RPL23, IFI6, RPS8, ERN1, NUFIP2, MUC5AC, STC1, RPL11, MYO1E, TGFBI, CLTC, PKM, IER3, PPIB, MXD1, TRAM1, AGR2, ANXA2, GLS2, ARPC2, RPS13, MYADM,
LCN2, EGR1, LDHA, RPLP1, HERC4, PFN1, IGF2, RPS14, ANKHD1, PLAU, TPM4, COG5, LMAN1, ANKRD17, RPL28, PPP1R13B, INTS6, PCNX4, TMEM123, CD68, LAMA4, RPL9, RPS11, RPS15, PABPC1
